Organism: Homo sapiens
Source: Harmonizome dataset LINCS L1000 CMAP Signatures of Differentially Expressed Genes for Small Molecules
Set type: small molecule perturbation
Association: gene-small molecule associations by differential expression of gene following small molecule perturbation
Measurement: gene expression by L1000 assay

Increased expression (101):
- FN1 (fibronectin 1)
- SMC4 (structural maintenance of chromosomes 4)
- STXBP1 (syntaxin binding protein 1)
- GATA6 (GATA binding protein 6)
- TACC1 (transforming acidic coiled-coil containing protein 1)
- DNM1L (dynamin 1L)
- ACKR3 (atypical chemokine receptor 3)
- SPINK2 (serine peptidase inhibitor Kazal type 2)
- LAMP2 (lysosome associated membrane protein 2)
- CYP51A1 (cytochrome P450 family 51 subfamily A member 1)
- ATP2A3 (ATPase sarcoplasmic/endoplasmic reticulum Ca2+ transporting 3)
- CD59 (CD59 molecule (CD59 blood group))
- ZNF451 (zinc finger protein 451)
- IGHA1 (immunoglobulin heavy constant alpha 1)
- MAGEB2 (MAGE family member B2)
- CRIP1 (cysteine rich protein 1)
- RSRP1 (arginine and serine rich protein 1)
- LGMN (legumain)
- SC5D (sterol-C5-desaturase)
- TKTL1 (transketolase like 1)
- NCOA3 (nuclear receptor coactivator 3)
- HMGCS1 (3-hydroxy-3-methylglutaryl-CoA synthase 1)
- H2BC12 (H2B clustered histone 12)
- FABP4 (fatty acid binding protein 4)
- ABAT (4-aminobutyrate aminotransferase)
- FNBP1 (formin binding protein 1)
- FAM117A (family with sequence similarity 117 member A)
- CCNG2 (cyclin G2)
- MAP1LC3B (microtubule associated protein 1 light chain 3 beta)
- H2BC4 (H2B clustered histone 4)
- RARRES1 (retinoic acid receptor responder 1)
- LSS (lanosterol synthase)
- CCDC92 (coiled-coil domain containing 92)
- INSIG1 (insulin induced gene 1)
- H2BC12L (H2B clustered histone 12 like)
- FZD1 (frizzled class receptor 1)
- NEU1 (neuraminidase 1)
- DHCR7 (7-dehydrocholesterol reductase)
- PDZD2 (PDZ domain containing 2)
- OGA (O-GlcNAcase)
- UBE2A (ubiquitin conjugating enzyme E2 A)
- RGS13 (regulator of G protein signaling 13)
- SQLE (squalene epoxidase)
- CALM1 (calmodulin 1)
- IFI6 (interferon alpha inducible protein 6)
- 1060P11.3
- ISG15 (ISG15 ubiquitin like modifier)
- SCD (stearoyl-CoA desaturase)
- G6PD (glucose-6-phosphate dehydrogenase)
- FOXN3 (forkhead box N3)
- H4C8 (H4 clustered histone 8)
- ASMTL (acetylserotonin O-methyltransferase like)
- HPGD (15-hydroxyprostaglandin dehydrogenase)
- ALDOC (aldolase, fructose-bisphosphate C)
- ANXA4 (annexin A4)
- EFNB2 (ephrin B2)
- KDM3A (lysine demethylase 3A)
- TUBA1A (tubulin alpha 1a)
- WASHC4 (WASH complex subunit 4)
- PAPSS1 (3'-phosphoadenosine 5'-phosphosulfate synthase 1)
- H3C10 (H3 clustered histone 10)
- MSMO1 (methylsterol monooxygenase 1)
- RNF103 (ring finger protein 103)
- H2BC9 (H2B clustered histone 9)
- ATP1B1 (ATPase Na+/K+ transporting subunit beta 1)
- DAPK1 (death associated protein kinase 1)
- CLU (clusterin)
- CIRBP (cold inducible RNA binding protein)
- LDLR (low density lipoprotein receptor)
- NDN (necdin, MAGE family member)
- IDI1 (isopentenyl-diphosphate delta isomerase 1)
- CRK (CRK proto-oncogene, adaptor protein)
- LPIN1 (lipin 1)
- ZFAND5 (zinc finger AN1-type containing 5)
- TST (thiosulfate sulfurtransferase)
- PAPSS2 (3'-phosphoadenosine 5'-phosphosulfate synthase 2)
- GM2A (ganglioside GM2 activator)
- ACSL3 (acyl-CoA synthetase long chain family member 3)
- ATF5 (activating transcription factor 5)
- MS4A4A (membrane spanning 4-domains A4A)
- PRKAR2B (protein kinase cAMP-dependent type II regulatory subunit beta)
- H2AC6 (H2A clustered histone 6)
- OPN3 (opsin 3)
- CDKN1C (cyclin dependent kinase inhibitor 1C)
- TIMP3 (TIMP metallopeptidase inhibitor 3)
- PLK2 (polo like kinase 2)
- H1-2 (H1.2 linker histone, cluster member)
- TLE4 (TLE family member 4, transcriptional corepressor)
- MCOLN1 (mucolipin TRP cation channel 1)
- SLC27A3 (solute carrier family 27 member 3)
- SQSTM1 (sequestosome 1)
- ACTC1 (actin alpha cardiac muscle 1)
- GSTA4 (glutathione S-transferase alpha 4)
- RRBP1 (ribosome binding protein 1)
- FDFT1 (farnesyl-diphosphate farnesyltransferase 1)
- IFI27 (interferon alpha inducible protein 27)
- CHI3L1 (chitinase 3 like 1)
- STAT1 (signal transducer and activator of transcription 1)
- H2BC5 (H2B clustered histone 5)
- SCGB2A2 (secretoglobin family 2A member 2)
- BNIP3L (BCL2 interacting protein 3 like)

Decreased expression (50):
- ADORA2B (adenosine A2b receptor)
- ATF1 (activating transcription factor 1)
- B3GNT1
- CD320 (CD320 molecule)
- CDC42 (cell division cycle 42)
- CXCL8 (C-X-C motif chemokine ligand 8)
- DACH1 (dachshund family transcription factor 1)
- DCTD (dCMP deaminase)
- DCTPP1 (dCTP pyrophosphatase 1)
- EMP1 (epithelial membrane protein 1)
- EREG (epiregulin)
- FHOD3 (formin homology 2 domain containing 3)
- FOSL1 (FOS like 1, AP-1 transcription factor subunit)
- GPR171 (G protein-coupled receptor 171)
- GRIA2 (glutamate ionotropic receptor AMPA type subunit 2)
- GSTO1 (glutathione S-transferase omega 1)
- HBB (hemoglobin subunit beta)
- HOXB7 (homeobox B7)
- ID1 (inhibitor of DNA binding 1)
- IFRD2 (interferon related developmental regulator 2)
- IL27RA (interleukin 27 receptor subunit alpha)
- MAPK13 (mitogen-activated protein kinase 13)
- MECOM (MDS1 and EVI1 complex locus)
- MET (MET proto-oncogene, receptor tyrosine kinase)
- METTL9 (methyltransferase 9, His-X-His N1(pi)-histidine)
- MLLT11 (MLLT11 transcription factor 7 cofactor)
- MRPL19 (mitochondrial ribosomal protein L19)
- MRPL3 (mitochondrial ribosomal protein L3)
- MRPS2 (mitochondrial ribosomal protein S2)
- NME4 (NME/NM23 nucleoside diphosphate kinase 4)
- OLFM4 (olfactomedin 4)
- PARL (presenilin associated rhomboid like)
- PKP4 (plakophilin 4)
- PLAC8 (placenta associated 8)
- PLAUR (plasminogen activator, urokinase receptor)
- PLK1 (polo like kinase 1)
- PPARG (peroxisome proliferator activated receptor gamma)
- PSMB8 (proteasome 20S subunit beta 8)
- RCN1 (reticulocalbin 1)
- RGCC (regulator of cell cycle)
- S100A2 (S100 calcium binding protein A2)
- S100P (S100 calcium binding protein P)
- SMAGP (small cell adhesion glycoprotein)
- SORBS2 (sorbin and SH3 domain containing 2)
- SORD (sorbitol dehydrogenase)
- SPRY2 (sprouty RTK signaling antagonist 2)
- SUV39H1 (SUV39H1 histone lysine methyltransferase)
- TCERG1 (transcription elongation regulator 1)
- TFPI2 (tissue factor pathway inhibitor 2)
- VCAN (versican)

Set: BRD-K64890080_BI 2536_SW620_6.0_h_10.0_um
